Set: gramine-2799
Species: Homo sapiens
Database: Harmonizome dataset CMAP Signatures of Differentially Expressed Genes for Small Molecules
Set type: small molecule perturbation
Association: gene-small molecule associations by differential expression of gene following small molecule perturbation
Measurement: gene expression by microarray

Increased expression (99):
- ACTL8 (actin like 8)
- ADAM12 (ADAM metallopeptidase domain 12)
- ADCK2 (aarF domain containing kinase 2)
- AKAP7 (A-kinase anchoring protein 7)
- AKR1C1 (aldo-keto reductase family 1 member C1)
- ALDH1A3 (aldehyde dehydrogenase 1 family member A3)
- ANGPT4 (angiopoietin 4)
- AOC3 (amine oxidase copper containing 3)
- APOE (apolipoprotein E)
- ARL4C (ARF like GTPase 4C)
- ARNT (aryl hydrocarbon receptor nuclear translocator)
- AVPR1B (arginine vasopressin receptor 1B)
- BAHCC1 (BAH domain and coiled-coil containing 1)
- CAMSAP1 (calmodulin regulated spectrin associated protein 1)
- CAPN9 (calpain 9)
- CD53 (CD53 molecule)
- CD8A (CD8 subunit alpha)
- CGA (glycoprotein hormones, alpha polypeptide)
- CLBA1 (clathrin binding box of aftiphilin containing 1)
- COX6A2 (cytochrome c oxidase subunit 6A2)
- CTSF (cathepsin F)
- CYP1A1 (cytochrome P450 family 1 subfamily A member 1)
- CYP1B1 (cytochrome P450 family 1 subfamily B member 1)
- DICER1 (dicer 1, ribonuclease III)
- DIMT1 (DIM1 rRNA methyltransferase and ribosome maturation factor)
- DLK2 (delta like non-canonical Notch ligand 2)
- DMTN (dematin actin binding protein)
- DNAJC4 (DnaJ heat shock protein family (Hsp40) member C4)
- DUSP9 (dual specificity phosphatase 9)
- EXD3 (exonuclease 3'-5' domain containing 3)
- FFAR2 (free fatty acid receptor 2)
- GFER (growth factor, augmenter of liver regeneration)
- GK (glycerol kinase)
- GP2 (glycoprotein 2)
- GPC3 (glypican 3)
- GPR22 (G protein-coupled receptor 22)
- GZMK (granzyme K)
- HAL (histidine ammonia-lyase)
- HECW1 (HECT, C2 and WW domain containing E3 ubiquitin protein ligase 1)
- HYAL3 (hyaluronidase 3)
- KCNQ3 (potassium voltage-gated channel subfamily Q member 3)
- KLRG1 (killer cell lectin like receptor G1)
- KRT6B (keratin 6B)
- LAMC2 (laminin subunit gamma 2)
- LDLRAD4 (low density lipoprotein receptor class A domain containing 4)
- LTK (leukocyte receptor tyrosine kinase)
- MACF1 (microtubule actin crosslinking factor 1)
- MAFB (MAF bZIP transcription factor B)
- MAP2K7 (mitogen-activated protein kinase kinase 7)
- MDM2 (MDM2 proto-oncogene)
- MINAR1 (membrane integral NOTCH2 associated receptor 1)
- MMP2 (matrix metallopeptidase 2)
- MST1L (macrophage stimulating 1 like (pseudogene))
- MST1R (macrophage stimulating 1 receptor)
- MYOF (myoferlin)
- MZF1 (myeloid zinc finger 1)
- NBL1 (NBL1, DAN family BMP antagonist)
- NPRL2 (NPR2 like, GATOR1 complex subunit)
- PADI1 (peptidyl arginine deiminase 1)
- PALMD (palmdelphin)
- PAX5 (paired box 5)
- PCDH1 (protocadherin 1)
- PDE6B (phosphodiesterase 6B)
- PDLIM7 (PDZ and LIM domain 7)
- RAP2B (RAP2B, member of RAS oncogene family)
- RBMS2 (RNA binding motif single stranded interacting protein 2)
- RELB (RELB proto-oncogene, NF-kB subunit)
- RETN (resistin)
- RHOH (ras homolog family member H)
- RNASE2 (ribonuclease A family member 2)
- RPS6KA6 (ribosomal protein S6 kinase A6)
- SCN11A (sodium voltage-gated channel alpha subunit 11)
- SEMA3F (semaphorin 3F)
- SEMA4A (semaphorin 4A)
- SERPINA6 (serpin family A member 6)
- SERPINA7 (serpin family A member 7)
- SFRP4 (secreted frizzled related protein 4)
- SH3TC1 (SH3 domain and tetratricopeptide repeats 1)
- SLC7A1 (solute carrier family 7 member 1)
- STMN3 (stathmin 3)
- TIMELESS (timeless circadian regulator)
- TLR1 (toll like receptor 1)
- TLR2 (toll like receptor 2)
- TMEM63A (transmembrane protein 63A)
- TMPRSS6 (transmembrane serine protease 6)
- TNFRSF8 (TNF receptor superfamily member 8)
- TRIM2 (tripartite motif containing 2)
- TTLL1 (TTL family tubulin polyglutamylase complex subunit L1)
- VIM (vimentin)
- WWP2 (WW domain containing E3 ubiquitin protein ligase 2)
- XPNPEP2 (X-prolyl aminopeptidase 2)
- ZC3H7B (zinc finger CCCH-type containing 7B)
- ZFP36L2 (ZFP36 like 2 zinc finger CCCH-type)
- ZFPL1 (zinc finger protein like 1)
- ZNF230 (zinc finger protein 230)
- ZNF507 (zinc finger protein 507)
- ZNF771 (zinc finger protein 771)
- ZSWIM1 (zinc finger SWIM-type containing 1)
- ZYX (zyxin)

Decreased expression (98):
- CYP26A1 (cytochrome P450 family 26 subfamily A member 1)
- POMGNT1 (protein O-linked mannose N-acetylglucosaminyltransferase 1 (beta 1,2-))
- NUDT13 (nudix hydrolase 13)
- ABCA12 (ATP binding cassette subfamily A member 12)
- GMIP (GEM interacting protein)
- PARP12 (poly(ADP-ribose) polymerase family member 12)
- ZNF160 (zinc finger protein 160)
- OGFRL1 (opioid growth factor receptor like 1)
- ARHGDIG (Rho GDP dissociation inhibitor gamma)
- AGO1 (argonaute RISC component 1)
- CHST7 (carbohydrate sulfotransferase 7)
- LSM14B (LSM family member 14B)
- BMERB1 (bMERB domain containing 1)
- STX5 (syntaxin 5)
- MC1R (melanocortin 1 receptor)
- DNM1 (dynamin 1)
- SERPINA5 (serpin family A member 5)
- PAIP2B (poly(A) binding protein interacting protein 2B)
- ZNF721 (zinc finger protein 721)
- PP14571
- ZNF778 (zinc finger protein 778)
- VEZT (vezatin, adherens junctions transmembrane protein)
- DNMT3A (DNA methyltransferase 3 alpha)
- ZBTB3 (zinc finger and BTB domain containing 3)
- PRRG2 (proline rich and Gla domain 2)
- FMOD (fibromodulin)
- ZNF611 (zinc finger protein 611)
- BCL9 (BCL9 transcription coactivator)
- HIRA (histone cell cycle regulator)
- SOWAHC (sosondowah ankyrin repeat domain family member C)
- PRR14L (proline rich 14 like)
- MKNK2 (MAPK interacting serine/threonine kinase 2)
- NEAT1 (nuclear paraspeckle assembly transcript 1)
- NPY1R (neuropeptide Y receptor Y1)
- ZNF862 (zinc finger protein 862)
- IMPDH1 (inosine monophosphate dehydrogenase 1)
- ZNF768 (zinc finger protein 768)
- ALOX12P2 (arachidonate 12-lipoxygenase pseudogene 2)
- PLD2 (phospholipase D2)
- CRYBB2P1 (crystallin beta B2 pseudogene 1)
- MYL12A (myosin light chain 12A)
- ABHD17B (abhydrolase domain containing 17B, depalmitoylase)
- P3H4 (prolyl 3-hydroxylase family member 4 (inactive))
- TMEM62 (transmembrane protein 62)
- RNF123 (ring finger protein 123)
- GUSBP3 (GUSB pseudogene 3)
- MFSD11 (major facilitator superfamily domain containing 11)
- GINS4 (GINS complex subunit 4)
- RHPN1-AS1 (RHPN1 antisense RNA 1)
- RHOBTB2 (Rho related BTB domain containing 2)
- LRFN3 (leucine rich repeat and fibronectin type III domain containing 3)
- ALPK1 (alpha kinase 1)
- H2AC18 (H2A clustered histone 18)
- APOC1 (apolipoprotein C1)
- CAMTA2 (calmodulin binding transcription activator 2)
- ZNF652 (zinc finger protein 652)
- SMA4
- SSBP3 (single stranded DNA binding protein 3)
- OSMR (oncostatin M receptor)
- IL17RA (interleukin 17 receptor A)
- CAMK1 (calcium/calmodulin dependent protein kinase I)
- PDZK1 (PDZ domain containing 1)
- ZNF639 (zinc finger protein 639)
- TNKS2 (tankyrase 2)
- SUZ12P1 (SUZ12 pseudogene 1)
- PLA2G10 (phospholipase A2 group X)
- CGREF1 (cell growth regulator with EF-hand domain 1)
- ERCC4 (ERCC excision repair 4, endonuclease catalytic subunit)
- H3C6 (H3 clustered histone 6)
- STEAP3 (STEAP3 metalloreductase)
- BCOR (BCL6 corepressor)
- ZNF165 (zinc finger protein 165)
- XK (X-linked Kx blood group antigen, Kell and VPS13A binding protein)
- PIGZ (phosphatidylinositol glycan anchor biosynthesis class Z (Gwada blood group))
- CDK3 (cyclin dependent kinase 3)
- AFAP1 (actin filament associated protein 1)
- MGAT1 (alpha-1,3-mannosyl-glycoprotein 2-beta-N-acetylglucosaminyltransferase)
- MGC12488
- MBTD1 (mbt domain containing 1)
- GNE (glucosamine (UDP-N-acetyl)-2-epimerase/N-acetylmannosamine kinase)
- PTPRE (protein tyrosine phosphatase receptor type E)
- FAAP24 (FA core complex associated protein 24)
- BCORL1 (BCL6 corepressor like 1)
- TAOK1 (TAO kinase 1)
- PLEKHB1 (pleckstrin homology domain containing B1)
- RAC3 (Rac family small GTPase 3)
- GK3 (glycerol kinase 3)
- PTPRU (protein tyrosine phosphatase receptor type U)
- H1-3 (H1.3 linker histone, cluster member)
- ACSF2 (acyl-CoA synthetase family member 2)
- NRGN (neurogranin)
- NDE1 (nudE neurodevelopment protein 1)
- PIM1 (Pim-1 proto-oncogene, serine/threonine kinase)
- SLC12A9 (solute carrier family 12 member 9)
- NXPE3 (neurexophilin and PC-esterase domain family member 3)
- NBEAL2 (neurobeachin like 2)
- CA11 (carbonic anhydrase 11 (inactive))
- COPZ2 (coat protein complex I subunit zeta 2)
